# Abiraterone acetate_RPMI-7951

Organism: Homo sapiens
Source: Harmonizome dataset Tahoe Therapeutics Tahoe 100M Perturbation Atlas
Set type: drug perturbation
Association: gene-drug perturbation associations by differential expression of gene following drug perturbation
Measurement: gene expression by RNA-seq

Abiraterone acetate perturbation in RPMI-7951 cell line (Tahoe Therapeutics)

Increased expression (100):
NDRG1, ITGB1, ZNF292, MYH9, MT2A, DDIT4, RTN4, PABPC1, HSP90AB1, KMT2E, ERO1A, XPO1, MSN, LOC112694756, CD109, CTNNB1, VEGFA, CCNL1, GOLGA4, NUP58, RBPJ, PKM, TFG, NAMPT, TOP2A,
EEF2, SLC6A6, SPARC, UBR5, SNAP25, ARRDC3, PCBP2, TGM2, RBM39, ADAM17, SMC4, POTEF, SLC2A3, HNRNPA2B1, CENPF, FKBP1A, TRA2A, SF3B1, HELZ, OGT, FXR1, SRP54, FAM162A, ITGA5, ANKRD11,
HUWE1, FAM13A, ESYT2, ZNF148, PDPK1, PPP1R15A, BHLHE40, RNMT, NPTN, HNRNPA1, NUCKS1, TPX2, ACTN4, LDHA, PPP2R2A, GARS1, NOP58, INSIG2, UBA6, ELL2, RAB6A, HMGB2, YEATS2, RLF, COPA,
WSB1, PFKFB4, RYBP, SPAG9, SRRM2, FLNA, WDR45B, WAC, HILPDA, RAB8B, SUPT5H, BRD2, ADAM9, GNPDA1, USP37, HNRNPU, RAD23B, AP2M1, ADM, LMNA, YBX1, GLS2, MATR3, TNIP1, TPM3

Decreased expression (100):
- FN1 (fibronectin 1)
- HLA-B (major histocompatibility complex, class I, B)
- PSD3 (pleckstrin and Sec7 domain containing 3)
- FRMD4A (FERM domain containing 4A)
- COL1A1 (collagen type I alpha 1 chain)
- CDH13 (cadherin 13)
- HSPA5 (heat shock protein family A (Hsp70) member 5)
- HSP90B1 (heat shock protein 90 beta family member 1)
- TIMP3 (TIMP metallopeptidase inhibitor 3)
- NAV1 (neuron navigator 1)
- EXT1 (exostosin glycosyltransferase 1)
- AGAP1 (ArfGAP with GTPase domain, ankyrin repeat and PH domain 1)
- COL1A2 (collagen type I alpha 2 chain)
- PALM2AKAP2 (PALM2 and AKAP2 fusion)
- APCDD1L (APC down-regulated 1 like)
- EML5 (EMAP like 5)
- ITPR1 (inositol 1,4,5-trisphosphate receptor type 1)
- ASPH (aspartate beta-hydroxylase)
- PARP14 (poly(ADP-ribose) polymerase family member 14)
- KCNMA1 (potassium calcium-activated channel subfamily M alpha 1)
- SP100 (SP100 nuclear body protein)
- TGFBI (transforming growth factor beta induced)
- IFI6 (interferon alpha inducible protein 6)
- IGFBP3 (insulin like growth factor binding protein 3)
- TFPI2 (tissue factor pathway inhibitor 2)
- IQCJ-SCHIP1 (IQCJ-SCHIP1 readthrough)
- GLIS3 (GLIS family zinc finger 3)
- P4HA2 (prolyl 4-hydroxylase subunit alpha 2)
- ZEB1 (zinc finger E-box binding homeobox 1)
- COL6A2 (collagen type VI alpha 2 chain)
- COL5A1 (collagen type V alpha 1 chain)
- ZBTB38 (zinc finger and BTB domain containing 38)
- MAGI2 (membrane associated guanylate kinase, WW and PDZ domain containing 2)
- MTSS1 (MTSS I-BAR domain containing 1)
- LPP (LIM domain containing preferred translocation partner in lipoma)
- AHNAK (AHNAK nucleoprotein)
- MMP12 (matrix metallopeptidase 12)
- INHBA (inhibin subunit beta A)
- TMSB10 (thymosin beta 10)
- TPT1 (tumor protein, translationally-controlled 1)
- HLA-C (major histocompatibility complex, class I, C)
- JARID2 (jumonji and AT-rich interaction domain containing 2)
- RAI14 (retinoic acid induced 14)
- TPM1 (tropomyosin 1)
- TNNC1 (troponin C1, slow skeletal and cardiac type)
- B2M (beta-2-microglobulin)
- PTPRG (protein tyrosine phosphatase receptor type G)
- AKAP12 (A-kinase anchoring protein 12)
- HLA-A (major histocompatibility complex, class I, A)
- SLIT2 (slit guidance ligand 2)
- ZBTB20 (zinc finger and BTB domain containing 20)
- LOXL2 (lysyl oxidase like 2)
- CXCL8 (C-X-C motif chemokine ligand 8)
- PITPNC1 (phosphatidylinositol transfer protein cytoplasmic 1)
- UBE2E2 (ubiquitin conjugating enzyme E2 E2)
- NRP1 (neuropilin 1)
- EGFR (epidermal growth factor receptor)
- EIF4G3 (eukaryotic translation initiation factor 4 gamma 3)
- TMEM178B (transmembrane protein 178B)
- VIM (vimentin)
- HMGA2 (high mobility group AT-hook 2)
- GNB1 (G protein subunit beta 1)
- ZMYND8 (zinc finger MYND-type containing 8)
- IL1B (interleukin 1 beta)
- GBE1 (1,4-alpha-glucan branching enzyme 1)
- GAPDH (glyceraldehyde-3-phosphate dehydrogenase)
- SAMD9 (sterile alpha motif domain containing 9)
- FHIT (fragile histidine triad diadenosine triphosphatase)
- COL5A3 (collagen type V alpha 3 chain)
- LRRFIP1 (LRR binding FLII interacting protein 1)
- TENT5A (terminal nucleotidyltransferase 5A)
- RFX8 (regulatory factor X8)
- IFIH1 (interferon induced with helicase C domain 1)
- TAS2R14 (taste 2 receptor member 14)
- TNS3 (tensin 3)
- EXOC4 (exocyst complex component 4)
- ASAP1 (ArfGAP with SH3 domain, ankyrin repeat and PH domain 1)
- BRIP1 (BRCA1 interacting DNA helicase 1)
- PLOD2 (procollagen-lysine,2-oxoglutarate 5-dioxygenase 2)
- FAM20C (FAM20C golgi associated secretory pathway kinase)
- XAF1 (XIAP associated factor 1)
- SMYD3 (SET and MYND domain containing 3)
- MAML3 (mastermind like transcriptional coactivator 3)
- ITGA1 (integrin subunit alpha 1)
- ADAM12 (ADAM metallopeptidase domain 12)
- CUX1 (cut like homeobox 1)
- PCBP3 (poly(rC) binding protein 3)
- NHS (NHS actin remodeling regulator)
- HDAC9 (histone deacetylase 9)
- ADAMTS6 (ADAM metallopeptidase with thrombospondin type 1 motif 6)
- VCL (vinculin)
- ZSWIM6 (zinc finger SWIM-type containing 6)
- ABCA1 (ATP binding cassette subfamily A member 1)
- FBN1 (fibrillin 1)
- SLC24A3 (solute carrier family 24 member 3)
- MAP4 (microtubule associated protein 4)
- DST (dystonin)
- OXR1 (oxidation resistance 1)
- CHD9 (chromodomain helicase DNA binding protein 9)
- ARL4C (ARF like GTPase 4C)
